Organism: Homo sapiens
Source: CM4AI KOLF21J CRISPRi Gene Perturbation Atlas, Harmonizome

Up-regulated genes (239):
BIN3 METTL21C PRSS50 SSR2 CXCL2 PAQR6 ZC3H11D C2orf78 RFPL1 RBM43 STPG3 HRG KIZ SPRED2 ISL1 PDE6H KAZALD1 KCNE5 HLA-DMB BHLHE40 EPB42 CABP4 IRGM DYNLRB2 ITGB4
RNASE11 NRL AQP3 POU2AF1 SPMIP7 NAXD PRSS38 EIF3CL CD8A SIGLEC16 NCKAP5L SLC26A8 TAF4 PNMA5 ZNF224 PHF24 PIGBOS1 OOSP3 MLLT3 TMPRSS7 ZNF385B EEF1A1 RPIA S100Z CAMK2A
MS4A4A COX4I2 HHIPL2 SULT2A1 HIGD1C PRH2 APOD TSPAN1 TRPM7 APOC4 POU3F2 BCL9L FGF6 SLC22A10 GLYATL1B ZAR1L SCRT2 FOXS1 PNMA6F CRHR2 DHX9 BDKRB2 TSPAN5 CLNK DSG1
LIMS3 IL16 CXCR5 ACTMAP ANKRD63 MEIOSIN ARL13A LRIT3 SMIM7 WNT11 PTPN4 IRX4 IL26 TFRC H2BC14 SH3TC1 KLF2 MAP1LC3C PEAR1 SSX3 TSG101 CELSR2 GGN CD1C CALCA
ACOT4 CFHR2 DENND4A FMO1 CNTN6 SPACDR DRC1 NELFA VCX3A ZNF556 PLPP2 MTMR1 CCR6 PTK6 SNAI2 GSC SYS1 DIRAS3 MYL4 CSTL1 CBLN2 RGPD1 INHBC C17orf107 SLC5A1
MTNR1B CFAP184 SLC36A2 CAPS GPR87 TLCD4 IL4I1 COL17A1 AGBL4 TRIM69 GJB5 PDE6C SI HLA-DQA1 TSNAXIP1 FETUB BHMT2 CPB1 CETP UFSP1 SPOCD1 SPINK9 THY1 PIWIL3 SC5D
PLGLB2 DYTN NBN CATSPERH BIRC3 ZNF559 MICB C18orf63 CNR2 PXMP2 SLC25A17 ACY1 LMOD2 SNRPG SPMIP10 PRSS37 F2 VXN TRPV3 GPR37L1 NPAS4 BEX1 PRM1 PCDHA6 CXCL16
OR2A25 GNRH1 CFAP65 NR1I3 CYSLTR1 CLTA SPDEF TULP2 DEPP1 ERVW-1 GSG1 PCDHB9 GBP6 FGD2 SPMIP11 SLC46A3 CELA3B ADCK2 SYT6 TFEB RTL9 FAM90A26 ARHGAP8 PCDHGB1 OR2A12
RD3 DHRS13 NR2F2 GPR75 HOXB3 GPR83 RAB7B CSRNP2 SLC22A13 SIX3 ZNF850 CES4A PLEKHA4 CLEC2A HES3 OPN3 SLC25A47 BLTP1 FZD8 PRPF4 FBLN7 MAB21L2 ASIC3 TEX29 TBXA2R
STT3B VAMP3 GRIA2 GCM2 CDH4 NUCKS1 GJB4 PRCD QNG1 SHMT1 UBE2D1 GBP4 PLVAP EPCIP

Silenced gene: HMGB1P1
